Gene list: Bithionol-59 mg/kg in Corn Oil-Rat-Liver-3d
Species: Rattus norvegicus
Database: Enrichr library DrugMatrix
Set type: genes differentially expressed in rat or human cells and tissues after a compound
Resource: https://ntp.niehs.nih.gov/drugmatrix/

Up-regulated or higher (297):
Nit1, Cmpk1, C4bpb, Gbe1, Stap2, Rcbtb2, Ube2b, Cdc42, Ugp2, Atp5pb, Msmo1, Dram2, Tmem97, Sec22b, Dnd1, Cyp3a23-3a1, Mat1a, Nt5e, Ugdh, Gstm1, Gsta3, Cops9, Eef1b2, F5, Kdelr2, Tmed7,
Cbr4, Mcee, UGT1A6, Spp2, Lcat, Fdft1, Txn1, Fgb, Polg2, Crot, Bckdhb, Pnpla2, Usp7, Cyp2a2, Mbl1, Uox, SULT1C1, Cideb, Socs2, Calm2, Chka, Rcl1, LOC498277, Hibadh, St3gal6,
Ctsc, Hnrnpm, Akr7a3, Ppa1, Cope, Serpina3c, Sar1b, Gstt3, Ppp3ca, Optn, Hacl1, Cox7b, Creg1, Ugt2b15, Sc5d, Tst, Mtarc2, C1h11orf58, Rps20, Akr1c14, Cmc1, C5l1, Pdia3, Hmgcs1, Wbp1l,
Timm21, Swi5, Mgst1, Bet1, Pbld1, Tuba1b, Hrg, G3bp2, Ndufv2, Gc, Echs1, Cul3, Apoa5, Fads2, Rps10, Slc22a18, Dut, Mapk7, Mtch2, Maf1, Ammecr1l, Rps17, Csde1, Adh1c, Cyp2c22,
Crem, Spcs3, LOC366772, Ppp1ca, Eif4a1, Rpl32, Shmt2, Magt1, Prodh2, Cd302, Orm1, Abi1, Fabp1, Clpx, P4hb, Stac3, Ndufa10l1, G6pc1, Mrfap1, Fh, Herpud1, Dpys, Secisbp2l, Prcp, Epcam,
Ftcd, Minpp1, Immt, Abhd14b, Hadh, Cth, Chchd3, Gsta2, Babam2, Rpp14, C7h8orf82, Snrpel1, Sod1, Cavin3, Ythdf3, C9, Pfkfb1, Ubl3, Farsb, Pgrmc1, Nme1, Psma5, Hao2, Slc2a2, Nit2,
Tprg1l, Cyp51, Kdelr1, Ube2z, Smim14, Kat5, Ppp1r3c, Kmo, Klkb1, Cfi, Acly, Tm4sf4, Glod4, Psmd6, C17h6orf62-ps1, Scp2, Dars1, Akr1d1, Hacd2, Amacr, Cdc50a, Srrm2, Acyp1, C18h18orf32, Rida,
Rps6, Fasn, Ptgr2, Gtf2h5, Msl2, Ndufs7, Hnrnpa1, Alb, Pnpt1, Luc7l2, Enpp2, Nfib, Fetub, Cpeb4, Prdx4, Mrps7, Tle5, Grpel1, Qki, Pyroxd2, Gck, Serpina10, Adamts1, Srsf5, Aox1,
Lamp1, Tubb4b, Otc, Gsap, Tob2, Anapc2, Glyatl2, Znrf1, Pfdn5, Rpl12, Rbbp7, Canx, Lamp2, Usp5, Itih3, Fmo3, Acsl4, Ctsh, Idi1, Ciao2a, Acaa2, Eif2s2, Mrpl16, Pmvk, Hspa13,
Ppp2r1b, Nsdhl, Cd99l2, Depp1, Cisd1, Mrpl53, Ei24, Cdip1, Pcbp1, Nr1h4, Cd1d1, Slco1a1, Acp2, Rps19, Dstn, Adss2, Egfr, Hnrnpk, Arl6ip5, Pdpk1, Gnpnat1, Ddx6, Rab5if, Hnrnpf, Sult1e1,
Usp38, Aldh3a2, Bzw1, Trap1, LOC679725, Plpp3, Tars1, RGD1565157, Mrps18b, Acox1, Plgrkt, Hoga1, Serpind1, Ranbp9, Enc1, Rpl10, Psma2, Adi1, Pacc1, Lrpprc, HSD3B, Ehd1, Serping1, Mgmt, Nfe2l2,
Cp, Ndufb5, Txnip, Fam111a, Ca3, Fah, Slc37a4, Btf3, Ces1e, Rps3a, Csad, Nudt4, Selenof, Atp5po, Tnfaip1, Uso1, Tbca, Mal2, Mphosph10, Atp5f1a, Rbis

Down-regulated or lower (303):
Aadat Abca8a Abcb11 Abcc6 Acadl Acadm Acat1 Acox2 Acp3 Acp6 Acsm2 Acss2 Adamtsl4 Adh4 Adora3 Adra2b Adtrp Ahcy Akap4 Akr1a1 Akt2 Amfr Ang Anp32a Anp32e
Ap2m1 Apcs Apoa1 Apoa2 Apoc1 Apoe Arap1 Arf5 Arg1 Asgr2 Atp5f1d Atp5mc1 Atp5mc2 Atp5mf Atp6ap2 Azgp1 Baat Banf1 Bcap31 Bkgd Bsg C13h1orf115 C1qa C1qb C2
C3 C4bpa Cbs Ccl6 Cd14 Cdh1 Cdo1 Cela1 Cept1 Ces1c CES5 Cggbp1 Chmp5 Chpt1 Cib2 Cisd3 Clta Clu Cmbl Cnn3 Col4a1 Cops6 Copz1 Cox5a Cpb2
Cpn1 Csrp1 Cxcl12 Cyb5a Cyp1a2 Cyp2c11 Cyp2c6 Cyp2e1 Cyp2f4 Cyp3a18 Cyp4f6 Dao Dapk1 Dcxr Ddc Dgat2 Dhtkd1 Dnase1l3 Dpp4 Dus1l Echdc2 Eci3 Ehhadh Eif5 Emc10
Emc3 Ephx2 Fabp7 Fads1 Fbxo9 Fbxw5 Fcgrt Fcna Fez2 Fos Fth1 G0s2 Gadd45a Gamt Gclc Gclm Gdf15 Ghdc Glod5 Glul Gmppa Gnmt Guk1 Gusb Gys2
H1f0 Hal Hhex Higd2a Hmga2 Hp Hprt1 Hsd17b10 Hsd17b2 Hsd17b6 Hsd3b7 Hspa5 Hspa8 Hspb3 Hspe1 Htra1 Hypk Iah1 Ibsp Icam1 Id3 Ier2 Inmt Isca2 Jun
Kcna2 Khk Pnp Kmt2b Kti12 Ldha Ldhal1 Lipc LOC120101643 LOC120102456 Ltap1 Lypla1 Macrod1 Mag Manf Maob Map2k5 Mdh2 Med1 Mgat1 Micos10 Mif Mkrn1 Mrpl15 Mrpl41
Mrpl50 Mtarc1 Mvk Myd88 Ndufa3 Ndufa5 Ndufb11 Ndufb7 Ndufs6 Nipsnap1 Nlgn2 Nme2 Nnt Nr0b2 Nr1h3 Nrep Nudt7 Osgin1 Pabir1 Pah Park7 Pccb Pck1 Pdia5 Pecr
Pef1 Peli1 Perp Pgk1 Phb2 Phpt1 Pigr Pkig Pklr Plac8 Plbd1 Plbd2 Plg Pmpca Pnrc1 Polr2i Pon1 Popdc2 Prdx1 Prelid1 Prkd3 Prph Psmb10 Psmb4 Psmd4
Psme1 Pth2r Pts Pttg1ip Puf60 Rab17 Rab29 Rai14 Ran Rb1 Rbm8a Rbp1 Retsat RGD1565889 Rnase4 Rnf10 Rnf7 Rpl23 Rpl6 Rps15 Rps7-ps20 Rps8 Rrp7a Selenbp1 Selenop
Selenow Sephs2 Serf2 Serp1 Serpina3m Serpina3n Sert1 Shfl Slc10a1 Slc22a7 Slc25a25 Slc38a2 Slc39a8 Slc6a13 Slpi Smad5 Smpd1 Smpdl3a Snw1 Snx2 Sparc Sptbn1 Srd5a1 Srp68 Ssx2ip
Stmn1 Sult1a1 Sult2a1 Tacr1 Tagln2 Tfam Tmem176a Tmem205 Tmem256 Tpsb2 Tpt1 Trim11 Tsku Tstd3 Ttn Txndc15 Tyrobp Uba2 Ubqln1 Uqcrc2 Uqcrh Vegfa Vkorc1 Vps51 Vtn
Ypel3 Zfp36 Zfp36l1
